Organism: Homo sapiens
Source: Enrichr library LINCS L1000 Chem Pert
Set type: genes differentially expressed after treatment with a drug or compound
Resource: https://clue.io/

Up-regulated or higher (16):
- ADH5 (alcohol dehydrogenase 5 (class III), chi polypeptide)
- ALOX5AP (arachidonate 5-lipoxygenase activating protein)
- APEH (acylaminoacyl-peptide hydrolase)
- ARHGAP25 (Rho GTPase activating protein 25)
- ARID5B (AT-rich interaction domain 5B)
- CALM1 (calmodulin 1)
- CAPN10 (calpain 10)
- CCL5 (C-C motif chemokine ligand 5)
- COQ8A (coenzyme Q8A)
- ERAP1 (endoplasmic reticulum aminopeptidase 1)
- KAT7 (lysine acetyltransferase 7)
- KHDRBS3 (KH RNA binding domain containing, signal transduction associated 3)
- MAU2 (MAU2 sister chromatid cohesion factor)
- NPY (neuropeptide Y)
- PRY (PTPN13 like Y-linked)
- SLC27A3 (solute carrier family 27 member 3)

Down-regulated or lower (11):
CIZ1, BATF, NOTCH1, DECR2, AMT, CDC14A, COCH, AMZ2, CLTA, GNB5, CHRDL1

Gene list: CPC017 MCF7 24H-purmorphamine-10.0
